ME2
Homo sapiens, Harmonizome dataset CM4AI KOLF21J CRISPRi Gene Perturbation Atlas

malic enzyme 2, NAD(+)-dependent, mitochondrial. This gene encodes a mitochondrial NAD-dependent malic enzyme, a homotetrameric protein, that catalyzes the oxidative decarboxylation of malate to pyruvate. It had previously been weakly linked to a syndrome known as Friedreich ataxia that has since been shown to be the result of mutation in a completely different gene. Certain single-nucleotide polymorphism haplotypes of this gene have been shown to increase the risk for idiopathic generalized epilepsy. Alternatively spliced transcript variants encoding different isoforms found for this gene. [provided by RefSeq, Dec 2009] (NCBI Entrez Gene Database, 4200)

Set type: gene perturbation
Association: gene-gene perturbation associations by differential expression of gene A following perturbation of gene B
Measurement: gene expression by RNA-seq

Increased expression (215):
EDN3, IL31RA, LAIR1, ZBED6, AKNAD1, H4C14, NXPE1, OR14A16, PCDHB11, PTPN22, C9, NOD2, CCDC183, SLC7A7, ADRB2, LRRC32, RAD21L1, SLC10A4, DNAH12, CERS3, CFAP90, KLRK1, SLC30A2, GJB5, LIPN,
DUXB, KNG1, GPR151, FCGR1A, RNF31, SPINK4, TEX13B, UGT1A8, TKTL1, SPP2, GPR101, BFSP2, PTGS1, CLEC14A, C2orf78, RNF39, TDO2, GAD2, LCN12, TMEM74, C3orf22, PAX9, SLC15A5, SSMEM1, GDNF,
TCHHL1, RSPO1, TNFSF10, TRPV6, SFTPB, DNAH2, NYAP2, GPR15LG, HBG2, PKD2L1, SLC1A7, MUSTN1, TMEM40, ASB9, SLC35D3, DOK7, MCHR1, ARX, ALPG, H2AC19, CPHXL, MAJIN, CFAP107, TEX13C, WDR97,
TAFA3, CALHM5, LY6K, MAGIX, IL36G, SLC22A14, PLVAP, NDRG1, SBK3, GPR75, SLC6A18, CD93, ZNF436, PTPRQ, TMIE, TIMD4, NPFF, C6orf118, NHLRC4, IL6, OR2AT4, LIX1, EDAR, PDE6C, MYF6,
CD248, FIBIN, DRD2, BCO1, KCNN4, ISL2, TTC16, IGF2, IL21R, KLF1, ANKRD63, CSF2RB, NIM1K, RBMXL2, RBMXL3, NOG, KCNA6, ART1, DPRX, KLK7, CFAP47, RBBP8NL, OR13G1, CASQ1, HPGDS,
ADAM12, CXorf58, DRC7, MB, PFN2, MOS, UBXN10, ITGA10, OCM, ITGB7, ITGB3, CPA1, SCNN1D, SIGLEC15, MAGED4B, RIIAD1, HHIPL2, HEPACAM, TGM3, C10orf90, EPO, VTCN1, ABCD2, CETP, SDSL,
LAMP3, IHH, VCAM1, NRGN, TRIM29, TMEM86B, SSX1, CHRFAM7A, FGF6, OR4M2, SMCO3, NT5E, ALX1, TRIM17, SLC26A5, NCCRP1, GUCY2D, UTP6, FBXO31, MVK, DGAT1, UBQLN1, C15orf40, WNK3, ATF4,
ATP6V1B2, ALG12, SGCE, RARRES2, CTDNEP1, CSE1L, AK5, KMO, GPN2, PI4KA, DUSP15, C1orf74, DCTN2, LRATD1, WDR45, DPP8, FXYD3, NSA2, FAM193B, ESPN, CEP83, MORC4, EPB41L3, TEK, STEAP1,
THSD7B, KANK3, TIPE1, GTPBP2, GALK1, SLC17A9, SMIM1, LIG1, NBPF3, AEBP2, SLC6A15, A2ML1, NIPA2, ORC3, OXLD1

Decreased expression (99):
RNASE4, TNFRSF25, SH2D4B, PRDM16, MRPL23, SPX, CFAP141, GSTT2, ST8SIA4, KRTAP13-4, PASD1, TRAM1L1, CD86, ATOH8, ZBTB38, SLC2A7, PCP4L1, C4orf50, CREBZF, MYH15, RPS21-DT, COL20A1, CHADL, FAM167A, GUCY2F,
DRP2, ACBD5, CH25H, CDH17, CALR3, QRFP, F2RL2, HCK, SEZ6L, UFSP1, MTX2, IVD, GRID1, ZFP3, MINAR1, SCML2, ME2, GPAA1, LRRC39, CCDC7, CILP2, CYP2J2, MARCHF10, NAGA, METTL2A,
PCDHGA11, PCDHA11, RPL28, PNCK, NGEF, NFIB, CEP78, VAV2, CNNM4, RNASEH2B, PCSK6, TBXAS1, ABCD1, RHBDF2, ARF3, JAKMIP2, TTBK2, GUCY1B1, RBM25, CLIC4, FTO, QRFPR, PCED1B, ZDHHC9, KIFC3,
GABRP, TMEM79, VPS13A, H1-1, ORAI2, PKNOX2, UBL5, POU2F1, SPINK2, UTP3, RGS6, MRGBP, DUT, TM6SF1, MGAT4B, ABRAXAS2, GPR39, ZNF232, AMIGO2, C7orf78, DMKN, HELQ, GPX4, ADPRS
